Organism: Homo sapiens
Source: Harmonizome dataset Tahoe Therapeutics Tahoe 100M Perturbation Atlas
Set type: drug perturbation
Association: gene-drug perturbation associations by differential expression of gene following drug perturbation
Measurement: gene expression by RNA-seq

Increased expression (100):
- AKAP12 (A-kinase anchoring protein 12)
- HSP90AB1 (heat shock protein 90 alpha family class B member 1)
- SVIL (supervillin)
- GBE1 (1,4-alpha-glucan branching enzyme 1)
- DSPP (dentin sialophosphoprotein)
- ASPH (aspartate beta-hydroxylase)
- TNS1 (tensin 1)
- HIVEP2 (HIVEP zinc finger 2)
- EHBP1 (EH domain binding protein 1)
- JMJD1C (jumonji domain containing 1C)
- PLCB1 (phospholipase C beta 1)
- NDRG1 (N-myc downstream regulated 1)
- PLOD2 (procollagen-lysine,2-oxoglutarate 5-dioxygenase 2)
- EIF3A (eukaryotic translation initiation factor 3 subunit A)
- VEGFA (vascular endothelial growth factor A)
- RERE (arginine-glutamic acid dipeptide repeats)
- ELL2 (elongation factor for RNA polymerase II 2)
- UACA (uveal autoantigen with coiled-coil domains and ankyrin repeats)
- FRMD5 (FERM domain containing 5)
- RPS12 (ribosomal protein S12)
- SPTBN1 (spectrin beta, non-erythrocytic 1)
- ATP10A (ATPase phospholipid transporting 10A (putative))
- DCBLD2 (discoidin, CUB and LCCL domain containing 2)
- PRAG1 (PEAK1 related, kinase-activating pseudokinase 1)
- NPM1 (nucleophosmin 1)
- AGAP1 (ArfGAP with GTPase domain, ankyrin repeat and PH domain 1)
- B2M (beta-2-microglobulin)
- ARHGAP21 (Rho GTPase activating protein 21)
- TBC1D22A (TBC1 domain family member 22A)
- GPC6 (glypican 6)
- DTNA (dystrobrevin alpha)
- NEDD9 (neural precursor cell expressed, developmentally down-regulated 9)
- RUNX1 (RUNX family transcription factor 1)
- TXNRD1 (thioredoxin reductase 1)
- PITPNC1 (phosphatidylinositol transfer protein cytoplasmic 1)
- PTK2 (protein tyrosine kinase 2)
- FAM13A (family with sequence similarity 13 member A)
- EEF2 (eukaryotic translation elongation factor 2)
- ITGA2 (integrin subunit alpha 2)
- IGFBP1 (insulin like growth factor binding protein 1)
- ANKRD11 (ankyrin repeat domain 11)
- GRB10 (growth factor receptor bound protein 10)
- FLNB (filamin B)
- KDM3A (lysine demethylase 3A)
- ZNF292 (zinc finger protein 292)
- RPS6 (ribosomal protein S6)
- RPL14 (ribosomal protein L14)
- PCCA (propionyl-CoA carboxylase subunit alpha)
- MYH9 (myosin heavy chain 9)
- SPSB1 (splA/ryanodine receptor domain and SOCS box containing 1)
- NAP1L1 (nucleosome assembly protein 1 like 1)
- CCNY (cyclin Y)
- RPS17 (ribosomal protein S17)
- HNRNPU (heterogeneous nuclear ribonucleoprotein U)
- RBM39 (RNA binding motif protein 39)
- RPL37A (ribosomal protein L37a)
- RAD51B (RAD51 paralog B)
- MAP2K1 (mitogen-activated protein kinase kinase 1)
- DOCK5 (dedicator of cytokinesis 5)
- EIF4B (eukaryotic translation initiation factor 4B)
- SPATS2L (spermatogenesis associated serine rich 2 like)
- NFE2L1 (NFE2 like bZIP transcription factor 1)
- RPS3 (ribosomal protein S3)
- MAGI2 (membrane associated guanylate kinase, WW and PDZ domain containing 2)
- TRIO (trio Rho guanine nucleotide exchange factor)
- TBC1D8 (TBC1 domain family member 8)
- FBXO42 (F-box protein 42)
- MACF1 (microtubule actin crosslinking factor 1)
- MT2A (metallothionein 2A)
- ABTB3 (ankyrin repeat and BTB domain containing 3)
- ITGA6 (integrin subunit alpha 6)
- MCL1 (MCL1 apoptosis regulator, BCL2 family member)
- RPL3 (ribosomal protein L3)
- SORL1 (sortilin related receptor 1)
- BIRC6 (baculoviral IAP repeat containing 6)
- CRY1 (cryptochrome circadian regulator 1)
- AKAP13 (A-kinase anchoring protein 13)
- AFDN (afadin, adherens junction formation factor)
- TPD52 (tumor protein D52)
- ANKRD12 (ankyrin repeat domain 12)
- OPTN (optineurin)
- MAML2 (mastermind like transcriptional coactivator 2)
- ARFGEF3 (ARFGEF family member 3)
- BTAF1 (B-TFIID TATA-box binding protein associated factor 1)
- MTHFD1L (methylenetetrahydrofolate dehydrogenase (NADP+ dependent) 1 like)
- DYRK1A (dual specificity tyrosine phosphorylation regulated kinase 1A)
- GOLGA4 (golgin A4)
- TMEM181 (transmembrane protein 181)
- KCMF1 (potassium channel modulatory factor 1)
- FERMT1 (FERM domain containing kindlin 1)
- VMP1 (vacuole membrane protein 1)
- FOXP1 (forkhead box P1)
- USP47 (ubiquitin specific peptidase 47)
- PFKFB3 (6-phosphofructo-2-kinase/fructose-2,6-biphosphatase 3)
- APLP2 (amyloid beta precursor like protein 2)
- EZR (ezrin)
- RLF (RLF zinc finger)
- FHIP1A (FHF complex subunit HOOK interacting protein 1A)
- OGA (O-GlcNAcase)
- RPL5 (ribosomal protein L5)

Decreased expression (100):
- IGF2 (insulin like growth factor 2)
- APOB (apolipoprotein B)
- SERPINA1 (serpin family A member 1)
- GPC3 (glypican 3)
- FN1 (fibronectin 1)
- APOA2 (apolipoprotein A2)
- SERPINA3 (serpin family A member 3)
- AHSG (alpha 2-HS glycoprotein)
- C3 (complement C3)
- TM4SF1 (transmembrane 4 L six family member 1)
- FBF1 (Fas binding factor 1)
- VCL (vinculin)
- ACSL4 (acyl-CoA synthetase long chain family member 4)
- MAN1A1 (mannosidase alpha class 1A member 1)
- A2M (alpha-2-macroglobulin)
- GAPDH (glyceraldehyde-3-phosphate dehydrogenase)
- TRIM26 (tripartite motif containing 26)
- HMGA1 (high mobility group AT-hook 1)
- PDLIM5 (PDZ and LIM domain 5)
- LYZ (lysozyme)
- ITGAV (integrin subunit alpha V)
- RPLP0 (ribosomal protein lateral stalk subunit P0)
- GNAS (GNAS complex locus)
- NPAS2 (neuronal PAS domain protein 2)
- EXT1 (exostosin glycosyltransferase 1)
- TFPI (tissue factor pathway inhibitor)
- TPT1 (tumor protein, translationally-controlled 1)
- PTPRK (protein tyrosine phosphatase receptor type K)
- PTCHD4 (patched domain containing 4)
- PLA2G2A (phospholipase A2 group IIA)
- EGR1 (early growth response 1)
- CFB (complement factor B)
- RPS24 (ribosomal protein S24)
- SLC6A14 (solute carrier family 6 member 14)
- CPE (carboxypeptidase E)
- AMBP (alpha-1-microglobulin/bikunin precursor)
- INTS6 (integrator complex subunit 6)
- HSPA5 (heat shock protein family A (Hsp70) member 5)
- CAMK2N1 (calcium/calmodulin dependent protein kinase II inhibitor 1)
- LOC112694756 (uncharaterized LOC112694756)
- PERP (p53 apoptosis effector related to PMP22)
- FTL (ferritin light chain)
- MYO1E (myosin IE)
- GPAM (glycerol-3-phosphate acyltransferase, mitochondrial)
- SLC16A3 (solute carrier family 16 member 3)
- UBC (ubiquitin C)
- NCOA7 (nuclear receptor coactivator 7)
- PTPRM (protein tyrosine phosphatase receptor type M)
- ID2 (inhibitor of DNA binding 2)
- TMEM123 (transmembrane protein 123)
- PLIN2 (perilipin 2)
- SERPINE1 (serpin family E member 1)
- PDIA3 (protein disulfide isomerase family A member 3)
- LDHA (lactate dehydrogenase A)
- RPL11 (ribosomal protein L11)
- FILIP1L (filamin A interacting protein 1 like)
- RPLP1 (ribosomal protein lateral stalk subunit P1)
- CP (ceruloplasmin)
- PALLD (palladin, cytoskeletal associated protein)
- CAPZB (capping actin protein of muscle Z-line subunit beta)
- GK (glycerol kinase)
- GDF15 (growth differentiation factor 15)
- APOE (apolipoprotein E)
- EML4 (EMAP like 4)
- ITIH2 (inter-alpha-trypsin inhibitor heavy chain 2)
- SLC38A2 (solute carrier family 38 member 2)
- MARCKS (myristoylated alanine rich protein kinase C substrate)
- ENPP1 (ectonucleotide pyrophosphatase/phosphodiesterase 1)
- PEG10 (paternally expressed 10)
- RPL35A (ribosomal protein L35a)
- UBE2D2 (ubiquitin conjugating enzyme E2 D2)
- EPS8 (EGFR pathway substrate 8, signaling adaptor)
- ISG15 (ISG15 ubiquitin like modifier)
- SLC20A2 (solute carrier family 20 member 2)
- TNFSF14 (TNF superfamily member 14)
- SELENOP (selenoprotein P)
- PNRC1 (proline rich nuclear receptor coactivator 1)
- ICAM1 (intercellular adhesion molecule 1)
- IFITM3 (interferon induced transmembrane protein 3)
- CST3 (cystatin C)
- NPR2 (natriuretic peptide receptor 2)
- MAP1LC3B (microtubule associated protein 1 light chain 3 beta)
- GNB1 (G protein subunit beta 1)
- CKAP4 (cytoskeleton associated protein 4)
- AGXT (alanine--glyoxylate aminotransferase)
- SOX5 (SRY-box transcription factor 5)
- POTEF (POTE ankyrin domain family member F)
- ARL6IP1 (ARL6 interacting reticulophagy regulator 1)
- PEBP1 (phosphatidylethanolamine binding protein 1)
- KIF21A (kinesin family member 21A)
- MBNL3 (muscleblind like splicing regulator 3)
- ATP1A4 (ATPase Na+/K+ transporting subunit alpha 4)
- PHLDA1 (pleckstrin homology like domain family A member 1)
- MATN3 (matrilin 3)
- CTSB (cathepsin B)
- LMAN1 (lectin, mannose binding 1)
- CYB5R3 (cytochrome b5 reductase 3)
- ADGRG6 (adhesion G protein-coupled receptor G6)
- ATP1B1 (ATPase Na+/K+ transporting subunit beta 1)
- BPIFB2 (BPI fold containing family B member 2)

Gene set: Clotrimazole_HepG2/C3A
Clotrimazole perturbation in HepG2/C3A cell line (Tahoe Therapeutics)
